Gene set: GSE138789 0 V 1 METFORMIN HUMAN
Species: Homo sapiens
Database: Enrichr library RummaGEO DrugPerturbations 2025
Study: GSE138789
Set type: genes differentially expressed after treatment with a drug or compound
Resource: https://rummageo.com/

Up-regulated or higher (923):
ATP10D, FIBIN, SYCP2, PERP, CTSK, DNAI3, CFLAR, NECTIN3, TNFRSF10A, MYCBP2, CPED1, TBL1X, IKZF2, FRAS1, FILIP1, ABCA13, FASN, CDC50A, IFI44L, OSBPL6, TXNRD1, HAS3, CD274, FNDC1, IL6R,
BLTP3A, SLC49A4, ANO10, PLPP4, NTRK3, TEP1, PSAT1, TACR1, TNFSF15, SERPINA9, HDAC9, ISCU, TP53INP1, ARPC5L, SPARC, SCN9A, GREM1, CCDC80, IDH1, SEL1L3, GRAMD1B, DMD, TUSC3, GALNT6, CLSTN2,
CDH4, CSMD3, DDX60, ZNF415, NPAS2, TMEM267, LPXN, YPEL5, MAMDC2, ABL2, RAPH1, MAPRE2, FRRS1, RET, METTL8, SH3BGRL2, TOR1B, IL13RA1, COX7A2L, EMC7, ATP11B, PROCR, SLC7A11, PI15, SDF2,
DSE, SNX6, CAMK2D, ACTG2, HRH2, TAPBP, ABLIM1, COL8A2, CYRIA, CPE, PLEKHG1, RAB5IF, ABHD3, INTS6L, OGA, COLEC12, KIRREL1, IKBIP, PEAK1, SH3D19, SLC5A3, LAMA4, EEA1, CD63, SMYD3,
ULBP1, TRPV1, SYTL3, LAYN, MMP2, PCYOX1, RRAGC, DCUN1D3, TMEM47, UBE2L6, PPIC, PARP8, ATP6V1B2, CDK7, HSPA9, SP140L, METAP1, ATP6V0E1, LNPEP, PXK, TSPYL1, RFX5, APP, IGSF1, ABI3BP,
PSPH, TM7SF3, TNFRSF10D, AP1S1, ANKRD22, ARG2, CTSB, ITGA6, FTH1, SP8, IL1RAP, GPX8, ARHGAP18, RGS16, AFF1, SHISA9, INHBE, CYP1B1, CMKLR2, UBE2H, OSBPL3, MATN2, FOLR3, TLR3, IL20RB,
IGFBP7, LASP1, SLC36A1, IL31RA, RAB29, SEC31B, NOG, STAC, PATL1, TENM2, NIPAL2, VCAM1, MTSS1, CXCL2, SYNE1, SCG5, NAAA, MTRF1, TENT5A, C1orf54, GALNT10, FUCA2, CFAP263, COL4A5, LAMC1,
ARMCX1, MDM2, CDH13, ASAP1, SMIM30, SSC4D, OPN3, SQOR, BACE1, PTPRG, FSTL1, LYPLAL1, CEACAM19, DRAM1, CPM, SLC35F3, PAQR6, WARS1, COL15A1, ATP6V0D2, ELOF1, NRCAM, FAM120A, SGK1, ALPK2,
AKR1C1, DGKI, FGF13, EMP1, GSDMB, HSD17B12, TLR6, CFAP57, PCDH7, QRICH2, COMMD7, ATP6V0A1, CLDN1, GAP43, PARP14, DAW1, XPC, FZD6, NCF2, CPA4, ALPK3, RDH11, OVGP1, GOLGA8N, RAB27B,
CTBS, NOMO3, OPTN, TAOK3, GALNT18, BCAR3, B4GALT6, WASHC2A, GID4, CMBL, ANXA1, SLC16A2, NLRP10, SSH2, ATP1B3, BLCAP, RXYLT1, ACO1, SSPN, SLC6A6, SLC22A15, CCDC136, TRMT61B, SPX, SLC9B2,
LYST, TRIM38, KISS1, MANBA, ZNG1E, CLN8, ZNF81, RAB32, DENND10, EGF, SPATA18, DOP1B, PKN1, CCND2, STC2, SNTB2, CYBRD1, TRIM55, STS, ADGRF5, PCNX2, PAPPA, SEMA7A, COX17, NGLY1,
FAM229B, RCBTB2, SLC2A10, TRNP1, DLG1, NFYA, SESN1, LARP6, GDE1, STAT2, PDE1C, ENC1, OXTR, ENDOV, GM2A, SH3RF2, EIF3H, DIPK1A, SLC44A5, CREB5, ACD, MYOF, ABITRAM, PVR, GALNT5,
ZNF600, B2M, DCTD, TTC14, BTN2A2, YARS2, NRP2, ARMCX3, TOB1, SLC35F5, CXXC1, TRIM21, MGAM, SH3BP5, SYNPO2L, TMEM144, RGS10, GOLM1, ODAD2, CTSL, DEGS1, PNPLA3, PRSS23, TRANK1, IL17RA,
ACSS2, FKBP9, NMI, TBXAS1, DTWD1, TOX4, TXNDC12, BTN3A1, ATF5, ABHD15, ABCC3, ERMP1, NSMAF, RNF10, XPOT, LAMB1, LDAF1, CXCL3, ITGB5, IFIT3, DSCAM, DHRS7, GJA5, CCND1, IGDCC4,
SCPEP1, C5orf15, PALM2AKAP2, SNTB1, SP100, RDH10, NPC1, UCHL3, YJEFN3, RND3, CITED2, EFEMP1, STEAP2, ADAMTS12, ARHGEF6, RSPH3, FRA10AC1, PCDHGA10, DKK3, TGM2, PGPEP1, ANK2, TENM4, PLPP6, C22orf23,
PIP4P2, ADAT2, ALOX5AP, PSMB9, ABHD4, GMNC, CCDC81, CD9, ERAP2, DYRK3, QPRT, SLC35D2, HMGN5, KLHL36, GNPDA1, GSDME, FKTN, IRS2, PIGB, SEC14L3, CCPG1, MAN2A1, ATF3, LITAF, TNFRSF11B,
ARRB1, TMTC1, RCAN1, INPP5D, ELK4, GOLT1A, GLMN, FPGT, PLA2G4C, CAPN2, IRS1, SEC14L1, DRC11, TRAF3IP2, LOXL4, NTNG2, INPP4B, BTBD10, VEGFA, NAV3, SORL1, DCAF6, MEMO1, GLT8D2, BBX,
HFE, CMKLR1, ADI1, RNF170, CDC42EP3, RFFL, MFSD1, PHF11, PCCA, MXRA7, ALDH1L2, EDEM2, CLIC4, CFAP251, IL1B, L3HYPDH, DRAM2, ZFC3H1, TNFRSF10B, IFIT2, ANXA5, SCN8A, CD163L1, COG5, PEA15,
NHSL2, ATF6, RUBCNL, APOL6, ITGA11, IL1A, LTB4R, SFRP2, CPPED1, SPATS2, ERCC6, LTB4R2, PGRMC1, ZNG1B, SLC38A1, B4GALT1, HKDC1, PDE4DIP, TUBE1, SORCS2, ZFP36L1, RPS6KA3, SYT7, AHNAK, TLK1,
NFASC, HOATZ, STX12, MOCOS, GARS1, RNF6, PCBD1, PPARA, IGF2R, CCNG1, SRGN, GABPB2, FKBP14, MOXD1, CARD6, NFE2L3, PDCD4, ACSL5, EDA2R, CCDC149, PMAIP1, PCDHGA3, MPZL1, TTC39B, DUSP4,
BAG2, MYOZ2, CLEC18B, SIPA1L1, DPP4, MCL1, PAPPA2, PRKAG2, SESN2, RPS6KA2, EPAS1, GPR176, TNFAIP3, REXO2, TPMT, LRP11, SUGCT, ZNF630, PLPP1, NFAT5, PRNP, NR2F2, FCRLA, PTPRM, DSTYK,
ARHGEF25, PTGR1, TMBIM6, FLII, GTF2H5, LAMP3, SVEP1, GOLM2, TRAPPC3, TCEA1, TLR2, ICAM1, SYNE3, ANGEL1, PTGFRN, RNF144B, FAM107B, MAST4, SLC1A3, PLXNA4, TRIM16, LUM, LIMA1, IL15, TMEM217,
MMP14, EPHX1, CEMIP, RWDD1, LAMC2, CD44, TLR5, IFT46, SLFN5, ARHGAP26, CLN5, JADE2, DUSP22, BTN3A3, G0S2, CDADC1, PLCXD2, ABLIM3, CFAP126, TRAM2, P2RY2, RCN1, PLCB4, SLC2A3, GNPAT,
FNDC4, SRD5A3, LHFPL6, ZNF875, FMNL3, TNFRSF10C, TUT7, KCNMA1, ZCRB1, IGSF23, SLC25A12, HTATIP2, KDM7A, OSBPL1A, CHST3, H2BC5, POU2F2, HEXB, NEDD4L, NOTCH2, RAB27A, C2CD3, ADAM17, ARL8B, SLFN12,
NQO1, MIMS2, RRM2B, SLC7A7, BTN3A2, ERLIN2, FAM171B, LRRN1, P4HA3, FRMD5, PFDN5, TM2D1, SLC22A5, LGALS3, LPAR2, TBC1D20, ALS2, RAB3GAP1, NCOA3, HAX1, DNHD1, GLRX, PLA2R1, TIPARP, ANKHD1,
DNAH1, NIPAL3, TLCD2, RNF125, VDR, FNTA, MILR1, MOK, F2RL2, BEX4, PCOLCE2, ARHGEF5, AREG, SLC39A11, PFN2, LYG1, C3AR1, MEI4, GRIK4, SLC6A16, ADAMTS5, IL24, SLC9A7, PRRG1, IFIH1,
PCDHGB4, POPDC3, PPT1, DTX3L, MPP4, SCD5, PTPN4, ATL1, LRP12, EVA1A, BEX2, CLIP4, MGST2, ATP8B1, TRIB3, TAF9, FMN1, ETV5, STEAP1, ARL6IP5, UQCRB, SRPX, GYG1, ZNF528, MARCHF4,
MGST1, SRPX2, SHTN1, RHBDD1, ADPRH, LEPROT, TMEM156, TSLP, PRKCH, FBN2, INTS8, NT5C2, GPRASP2, GPNMB, CACNA1C, RIMS2, NHS, PSPN, DCDC2C, SCAI, TMEM14A, AP3M1, RIGI, KLHL3, SAMD9L,
NDST1, AOC2, CASP4, NNMT, SNX24, ABCC5, SAMD4A, TGFBR2, EVI2A, TPBG, EPG5, WLS, TMEM126B, HEBP1, KATNAL2, CDCP1, NRP1, ARMH4, MYCT1, TRIM22, CDPF1, MYO1D, PTPN22, ENDOD1, SGPP1,
ITFG1, BBS10, NABP1, RHOBTB1, OGFRL1, LRATD2, AOC3, FNBP1, SARS1, NCR3LG1, DNMBP, DPF3, ZFYVE26, TPD52L1, ANO6, TMEM158, IGFBP5, LPIN2, SERPINE2, IL7R, SPOCK1, LRRC2, PRICKLE1, SERPINB7, TSLIG1,
SLC41A1, FILIP1L, PDCD1LG2, PRKCE, OGT, EFHC1, KCTD18, OTOGL, ITM2B, NEO1, RTN4, ZDHHC11, DDIT3, TTL, CHST7, CFAP73, PSTPIP2, UBE2A, PTGFR, FYRD1, ADAMTSL1, ZMAT3, SFRP1, S1PR1, RALA,
IFI16, PPARG, PGAP2, TMEM183A, GRIA1, OLAH, SIAE, RPS6KL1, MGLL, LACC1, DECR1, STRADB, ALDH1B1, MCFD2, RNF7, FST, LURAP1L, STYK1, CD55, IFI44, KHNYN, MALT1, STIM1, GNS, NCOR2,
REEP5, CD109, CDRT4, DESI2, FIGN, SDC4, PCDHAC2, CD46, CHI3L2, C1orf198, TPT1, BTG2, AOX1, RPS27L, ARHGEF3, ITM2C, BCL11B, EXT2, BNIPL, PABPC1, ACKR3, OCIAD2, E2F7, ATP1A2, ENPP2,
SLC39A14, ATP6V1H, COL24A1, ITGA2, ETV1, CHRNA1, CCDC93, BLOC1S2, TNNC1, CPT1B, ARHGEF28, HAPLN1, NFS1, ALPK1, BCHE, RGMB, SEC14L2, TRIM25, ADAMTS13, SLC16A4, TTR, C12orf75, GBP1, TMED7-TICAM2, HACD4,
PKIB, HSPB8, CCDC68, NEK9, TIMP2, PLIN2, AP1G2, HINT1, MDGA1, AMPD3, HHAT, KCTD4, TIPE3, MAOA, BCL2L2-PABPN1, EIF2AK2, ENTPD5, SGCD, STOM, KCNJ14, VPS13B, SGTB, RHOJ, SCN4B, GLIPR1,
TMEM132B, VAV3, OSTC, COXFA4L3, RGPD2, SLC2A12, GCNT3, UBAP1, SP140, MPC2, DDX60L, TRPM7, ERAP1, PAMR1, COL12A1, ACYP2, ASS1, LTA4H, GLB1, RAB3B, TXNDC15, HECTD4, NIBAN1, KPNA6, ARMCX2,
GLYAT, SNX14, TMEM50B, OPHN1, CCNB1IP1, PSME2, COLGALT2, MPPE1, CHRDL1, PMP22, SYTL2, FBXO22, GPRASP1, SHROOM3, CFL2, RNF149, ABHD5, MXD1, SYNPO2, GDF15, MOSPD1, APOL2, XIRP1

Down-regulated or lower (1132):
AARS2, ABCA1, ACAA2, ACAD9, ACTA1, ACTA2, ACTBL2, ACTG1, ACTL8, ACVR2B, ADAM22, ADAMTS15, ADAMTS18, ADGRG6, ADPRS, ADSL, AFAP1L1, AFAP1L2, AGPAT5, AIRIM, AK2, AKAP12, ALDH1A3, ALDH7A1, ALKBH2,
ALKBH5, AMIGO2, ANLN, ANO7, ANO8, ANP32A, ANP32B, ANP32E, ANXA2, ANXA8L1, APOBEC3B, APOLD1, ARFGAP2, ARFRP1, ARHGAP11A, ARHGAP19, ARHGAP35, ARHGEF19, ARID3B, ARL10, ARL6IP1, ARL6IP6, ARMH3, ARPC4-TTLL3, ARPIN-AP3S2,
ARRB2, ARRDC4, ARSJ, ASF1B, ASL, ASMTL, ASPM, ASRGL1, ASXL1, ATAD2, ATAD5, ATOH8, ATP10A, ATP2B4, ATP5F1A, ATP6V0E2, ATPSCKMT, AURKA, AURKB, B4GALNT4, BAG1, BANF1, BARD1, BBOF1, BCKDK,
BCL2, BCL2L11, BEND5, BHLHE40, BIRC3, BIRC5, BLM, BMERB1, BNIP3, BNIP3L, BORA, BORCS8, BPNT2, BRCA1, BRCA2, BRD2, BRD3, BRD4, BRD8, BRD9, BRIP1, BUB1, BUB1B, BUB3, BUD23,
C14orf132, C1orf216, C1QTNF6, C2orf72, C4orf46, CA8, CABLES2, CACNA1A, CACNA1B, CACNA1H, CAMK1G, CAMK2N1, CAMKK1, CAMSAP1, CARHSP1, CASP2, CBX1, CBX2, CBX3, CBX5, CCAR2, CCDC15, CCDC150, CCDC18, CCDC184,
CCDC3, CCDC77, CCDC8, CCDC92, CCN2, CCNA2, CCNB1, CCNB2, CCNE2, CCNF, CCT3, CCT5, CD24, CD93, CDC20, CDC25A, CDC25B, CDC25C, CDC45, CDC6, CDC7, CDCA2, CDCA3, CDCA4, CDCA5,
CDCA7, CDCA7L, CDCA8, CDH11, CDH6, CDHR1, CDK1, CDK11B, CDK2, CDK4, CDKN2B, CDKN2C, CDKN2D, CDKN3, CDT1, CENPA, CENPE, CENPF, CENPH, CENPI, CENPK, CENPM, CENPN, CENPO, CENPP,
CENPU, CENPW, CEP128, CEP162, CEP41, CEP55, CEP72, CFAP20, CHAF1A, CHAF1B, CHFR, CHMP6, CHSY1, CIART, CIP2A, CIRBP, CKAP2, CKAP2L, CKB, CKS1B, CKS2, CLDN2, CLDN4, CLN6, CLSPN,
CMSS1, CNDP2, CNNM3, CNRIP1, CNTRL, CNTROB, COA5, COL4A1, COMMD4, COQ2, COQ7, COQ8A, CORO1A, CPAP, CPNE2, CPPED1, CPXM1, CREB3L2, CRIM1, CRISPLD2, CRYBG1, CRYL1, CSDC2, CSE1L, CSF1R,
CSRP2, CTCF, CTSV, CXCL1, CXCL12, CXCL8, CXXC5, CYB561D2, CYB5A, CYFIP2, CYGB, CYP27C1, DAZAP1, DBF4, DBF4B, DBNDD2, DCLRE1B, DDIAS, DDX11, DDX39B, DDX41, DDX42, DEK, DENND11, DEPDC1,
DEPDC1B, DEPDC5, DGUOK, DHDDS, DHFR, DHODH, DHPS, DHRS2, DHRS7B, DHRS9, DIO2, DIRAS1, DKC1, DKK1, DLGAP5, DLX1, DLX2, DMAC2L, DNA2, DNAI4, DNAJB5, DNAJC5, DNAJC8, DNAJC9, DNER,
DNMT1, DONSON, DPF1, DPY19L3, DPYSL3, DSCC1, DSN1, DSPP, DTL, DTYMK, DUS4L-BCAP29, DUT, DYNC2I2, E2F1, E2F2, E2F8, ECT2, EDARADD, EEF1AKMT1, EEF1B2, EFHD1, EFNA1, EFNA3, EFNB2, EFNB3,
EHBP1L1, EHD4, EIF3B, EIF3C, EIF4A1, EIF4A3, EIF4G1, EIF6, ELAVL1, ELAVL2, ELOVL2, EME1, EMP2, ENO1, ENO2, ENPP1, ENY2, EPB41L4B, EPHA5, EPHB6, EPOP, EPOR, EPPK1, ERCC6L, ERLN,
ERMN, ESCO2, ESM1, ESPL1, EWSR1, EXO1, EXOC3L2, EXOSC10, EXOSC2, EXOSC8, EZH2, F13A1, F2RL1, FABP4, FADS2, FAM111B, FAM161A, FAM162A, FAM20C, FAM76B, FANCA, FANCD2, FANCE, FANCG, FANCI,
FBL, FBLN1, FBXO43, FBXO5, FEN1, FGFR3, FGGY, FIBP, FICD, FIGNL1, FIRRM, FKBP5, FLOT1, FN3KRP, FOXC2, FOXL1, FOXM1, FOXO3B, FOXP1, FOXRED1, FPGS, FSD1, FSTL3, FTSJ1, FUOM,
FUS, GABRB1, GABRQ, GALE, GAPDH, GAS2L3, GBX2, GDAP1, GDNF, GEN1, GGACT, GGH, GINS1, GINS2, GINS3, GINS4, GIPC3, GJA1, GLUL, GLYCTK, GMNN, GMPPB, GNAO1, GNL2, GOSR2,
GPCPD1, GPR161, GPR162, GPR183, GPRIN1, GPS2, GPSM2, GRPEL1, GSTT2B, GTF2IRD1, GTSE1, GUCY1B1, GYG2, H2AX, H2AZ1, H2AZ2, H3-3B, HAS2, HASPIN, HAUS4, HAUS8, HDAC1, HDAC3, HDHD5, HELLS,
HES4, HEY1, HEYL, HHIP, HID1, HILPDA, HINT2, HIP1, HIRIP3, HJURP, HMBS, HMGB1, HMGB2, HMGB3, HMGN1, HMGN2, HMMR, HNRNPA0, HNRNPA1, HNRNPA2B1, HNRNPA3, HNRNPAB, HNRNPC, HNRNPD, HNRNPDL,
HNRNPH1, HNRNPH3, HNRNPK, HNRNPL, HNRNPM, HNRNPR, HNRNPUL1, HNRNPUL2, HP1BP3, HROB, HSP90AA1, HSP90AB1, HSP90B1, HSPA5, HSPE1, HYLS1, HYOU1, ID1, ID2, ID3, ID4, IDH2, IER2, IFT38, IGFBP1,
IGFBP3, IGSF3, IL11, IL4R, ILF2, IMMT, INAVA, INCENP, INHBB, INSIG1, INSIG2, IPO9, IQCB1, IQGAP3, ITGB3BP, IVNS1ABP, JAG1, JMJD8, JPT2, JRK, JUP, KAT14, KBTBD11, KBTBD4, KCNH8,
KCNIP3, KCNK6, KCTD11, KCTD15, KCTD7, KDM1A, KDM3B, KHDRBS1, KHSRP, KIAA0825, KIAA0930, KIAA1549L, KIAA1755, KIF11, KIF14, KIF15, KIF18A, KIF18B, KIF20A, KIF20B, KIF22, KIF23, KIF24, KIF2C, KIF4A,
KIFC1, KLF11, KLHL23, KNL1, KNSTRN, KNTC1, KPNA2, KPNB1, KRT18, KRT19, KRT7, KRT80, L3MBTL2, LAP3, LAS1L, LBR, LDHA, LEPROT, LGR5, LIMD2, LIPG, LMNB1, LMNB2, LMO7, LNP1,
LOC102724023, LONP1, LPCAT3, LRCH2, LRIG1, LRIG3, LRR1, LRRC15, LRRC20, LRRC45, LRRCC1, LY6K, LYPD1, LYPD6, MAB21L2, MACROH2A2, MAD2L1, MAGOHB, MANF, MARCKSL1, MASTL, MCM10, MCM3, MCM4, MCM5,
MCM6, MCM7, MCM8, MDC1, MEDAG, MEGF6, MEIS2, MELK, MELTF, METTL1, MEX3A, MEX3B, MIS18BP1, MKI67, MLH1, MLPH, MMP1, MMP13, MMP16, MMS22L, MND1, MNS1, MOCS1, MOGAT3, MPP2,
MRGBP, MRPL20, MRTO4, MSANTD3-TMEFF1, MSH2, MSTO1, MTFP1, MTFR2, MTHFD1, MTMR4, MUSK, MVD, MXI1, MXRA5, MYB, MYBL2, MYC, MYL12A, MYO10, MYO19, MYO5C, MYOCD, NAA40, NAGK, NASP,
NAV1, NCAPD2, NCAPD3, NCAPG, NCAPG2, NCAPH, NCAPH2, NCOA5, NDC1, NDC80, NDRG1, NDRG4, NEDD1, NEFH, NEIL3, NEK2, NEK3, NELFE, NEMP1, NES, NEURL1B, NFATC2, NGEF, NIPSNAP2, NKAIN4,
NLGN1, NNAT, NONO, NOP56, NOX4, NPHP4, NPM1, NPTX1, NR2F1, NRAS, NREP, NRF1, NRK, NRM, NSD2, NSMCE4A, NT5C, NTMT1, NTN4, NUBP2, NUDT1, NUDT10, NUDT13, NUF2, NUP107,
NUP155, NUP62, NUP85, NUP88, NUSAP1, NXN, NXT1, ODF2, OIP5, OLFML2A, ORC6, OSBPL9, OXCT1, P4HB, PACSIN2, PADI2, PAF1, PALM3, PAQR4, PARP1, PAXIP1, PBK, PCCB, PCDH10, PCIF1,
PCLAF, PCNA, PCYOX1L, PDAP1, PDCD2L, PDCL3, PDE3A, PDHA1, PDIA4, PDIA6, PDPK1, PDSS1, PDXP, PEG10, PELI2, PFAS, PFKFB3, PFKFB4, PFKP, PGAM4, PGF, PGK1, PHC1, PHF10, PHF19,
PHYHD1, PIEZO2, PIF1, PIGA, PIH1D1, PIM3, PIMREG, PITPNA, PKIA, PKMYT1, PKN3, PKNOX2, PLCD1, PLCG1, PLEKHG2, PLEKHG4B, PLK1, PLK4, PLP2, PLPBP, PMEPA1, PMVK, PNMA8A, PNPO, POC1A,
PODXL, PODXL2, POLA1, POLA2, POLD3, POLE, POLE2, POLK, POLR1A, POLR3K, PPFIA3, PPIA, PPIB, PPP1R9B, PRC1, PREX1, PRIM1, PRKCZ, PRKD3, PRMT5, PRPF38B, PRPSAP1, PRPSAP2, PRR11, PRR3,
PRRX1, PRXL2B, PSIP1, PSMC3, PSMC3IP, PSMD13, PSMD4, PSRC1, PTGES3L, PTGIS, PTMA, PTN, PTTG1, PUM3, PXMP2, PYDC1, RAB31, RAB33B, RACGAP1, RAD18, RAD21, RAD51, RAD51AP1, RAD54L, RAI1,
RAN, RANBP1, RARB, RASA3, RASA4, RASD2, RASSF1, RBL1, RBM23, RBM3, RBM5, RBMX, RBPMS2, RBX1, RCL1, RECQL4, REXO5, RFC2, RFC3, RFC4, RFC5, RFWD3, RFX8, RHNO1, RHOB,
RHPN2, RIMKLB, RIPK4, RMI1, RMI2, RNASEH2A, RND1, RNF122, RNF138, RNF157, RNF182, RNF5, RPA3, RPL10A, RPL12, RPL15, RPL22L1, RPL3, RPL39L, RPS6KA5, RPSA, RRM1, RRM2, RRP1B, RTEL1,
RTKN2, RTL3, RTTN, RUMY1, RUMY2, RUMY3, RUMY4, RUNX2, RUNX3, SAAL1, SACK1D, SAE1, SAFB, SAMD1, SAMD11, SAP30, SAPCD2, SART3, SCARA3, SCML1, SCUBE3, SDC2, SDE2, SDHA, SDHAF1,
SEC16B, SEMA5A, SEPTIN5, SESTD1, SETMAR, SF1, SF3A3, SF3B3, SF3B4, SFPQ, SFXN2, SGO1, SGO2, SH2D3C, SH3RF3, SHCBP1, SHISA2, SHMT1, SHPK, SIM2, SIN3A, SIX1, SKA1, SKA2, SKA3,
SLC15A4, SLC19A1, SLC1A1, SLC20A1, SLC24A1, SLC25A10, SLC25A15, SLC25A21, SLC25A40, SLC25A42, SLC29A1, SLC37A4, SLC38A1, SLC39A1, SLC39A10, SLC43A1, SLC43A3, SLC4A8, SLC7A2, SLFN11, SLIT2, SLPI, SLX1A, SMAD3, SMAD7,
SMAD9, SMC1A, SMC3, SMC4, SMPD4, SNF8, SNN, SNRNP25, SNRPD2, SNX12, SOX4, SP2, SPAG5, SPC24, SPC25, SPDL1, SPDYE16, SPIN4, SPTBN1, SRBD1, SRR, SRSF1, SRSF2, SRSF3, SRSF6,
SRSF7, SSR2, SSRP1, STAT5B, STIL, STIP1, STK39, STMN1, STMN3, STON1, STRBP, STYXL1, SULF1, SULT1B1, SUMO2, SUPT16H, SUPT3H, SUV39H1, SVIP, SYNE2, SYNGR3, SYNJ2, SYNM, SYT12, TACC2,
TACC3, TADA2A, TAF15, TAGLN2, TARDBP, TASP1, TBCB, TBCD, TCF19, TCF25, TCF7, TEAD2, TEAD4, TEDC2, TES, TEX261, TFB1M, TFDP1, TFPI2, TGFB1, TGFB1I1, TGFBI, THAP11, THAP12, TICRR,
TIMELESS, TIMM10, TIMM10B, TIMM23B, TIPE1, TK1, TLCD3A, TLN2, TM4SF1, TMEFF2, TMEM141, TMEM200B, TMEM63C, TMEM69, TMEM97, TMOD2, TMPO, TMSB15B, TMTC4, TNFAIP2, TNIP1, TOE1, TOMM20, TOP2A, TOP3A,
TP53, TPCN2, TPGS2, TPI1, TPM3, TPX2, TRA2A, TRA2B, TRABD2A, TRAIP, TRAP1, TRIM28, TRIM62, TRIM7, TRIO, TRIP13, TROAP, TSPAN15, TSPAN33, TSPYL4, TSR1, TTK, TUBA1A, TUBA1B, TUBA1C,
TUBB, TUBB2B, TUBB3, TUBB4B, TWIST1, TXNDC5, TXNIP, TYMS, U2AF1, UBE2C, UBE2T, UBOX5, UBQLN4, UBR7, UCKL1, UCN2, UCP2, UHRF1, UNC13A, UNK, UPK1B, USP1, USP11, USP22, USP4,
USP40, UTP4, VASH1, VASH2, VAT1L, VPS25, VPS52, VPS72, VRK1, WASF2, WBP11, WDHD1, WDR46, WDR54, WDR62, WDR76, WDR89, WEE1, WSB1, XKR5, XRCC1, XRCC2, XRCC3, XTBD1, XYLT1,
YEATS2, YPEL1, YWHAE, ZBTB2, ZC3H4, ZC3H7A, ZFP1, ZFTA, ZGRF1, ZMAT4, ZMYND8, ZNF10, ZNF185, ZNF300, ZNF326, ZNF33B, ZNF367, ZNF395, ZNF469, ZNF48, ZNF486, ZNF519, ZNF655, ZNF695, ZNF730,
ZNF823, ZNF85, ZNF853, ZNF90, ZSCAN2, ZWILCH, ZWINT
